# CB-10-YX20_0.1uM

Organism: Homo sapiens
Source: Harmonizome dataset NIBR DRUG-seq U2OS MoA Box Gene Expression Profiles
Set type: drug perturbation
Association: gene-drug perturbation associations by differential expression of gene following drug perturbation
Measurement: gene expression by RNA-seq

Dose=0.1uM, 2-(2-Phenylethenyl)-4-(pyridin-3-ylmethylidene)-4,5-dihydro-1,3-oxazol-5-one, DAPK1/3 inhibitor targeting DAPK1 (Novartis, 2360773)

Increased expression (10):
- NDUFS7 (NADH:ubiquinone oxidoreductase core subunit S7)
- SH2D4B (SH2 domain containing 4B)
- THOC6 (THO complex subunit 6)
- TBCB (tubulin folding cofactor B)
- RPL18A (ribosomal protein L18a)
- OAZ1 (ornithine decarboxylase antizyme 1)
- DKK3 (dickkopf Wnt signaling pathway inhibitor 3)
- RPS14 (ribosomal protein S14)
- LGALS1 (galectin 1)
- CSNK2B (casein kinase 2 beta)

Link: https://pubchem.ncbi.nlm.nih.gov/compound/2360773
